# Tofacitinib_NCI-H460

Organism: Homo sapiens
Source: Harmonizome dataset Tahoe Therapeutics Tahoe 100M Perturbation Atlas
Set type: drug perturbation
Association: gene-drug perturbation associations by differential expression of gene following drug perturbation
Measurement: gene expression by RNA-seq

Tofacitinib perturbation in NCI-H460 cell line (Tahoe Therapeutics)

Increased expression (100):
- ASPH (aspartate beta-hydroxylase)
- MYOF (myoferlin)
- DST (dystonin)
- VCL (vinculin)
- HSP90AA1 (heat shock protein 90 alpha family class A member 1)
- LDHA (lactate dehydrogenase A)
- DCBLD2 (discoidin, CUB and LCCL domain containing 2)
- PM20D1 (peptidase M20 domain containing 1)
- PDLIM5 (PDZ and LIM domain 5)
- NEK7 (NIMA related kinase 7)
- TGFBR1 (transforming growth factor beta receptor 1)
- COL8A1 (collagen type VIII alpha 1 chain)
- NPM1 (nucleophosmin 1)
- HSPD1 (heat shock protein family D (Hsp60) member 1)
- BZW1 (basic leucine zipper and W2 domains 1)
- HNRNPA2B1 (heterogeneous nuclear ribonucleoprotein A2/B1)
- NRCAM (neuronal cell adhesion molecule)
- GPRC5A (G protein-coupled receptor class C group 5 member A)
- MT2A (metallothionein 2A)
- PSD3 (pleckstrin and Sec7 domain containing 3)
- DYNC1H1 (dynein cytoplasmic 1 heavy chain 1)
- RGS2 (regulator of G protein signaling 2)
- LIMCH1 (LIM and calponin homology domains 1)
- KYNU (kynureninase)
- SPTBN1 (spectrin beta, non-erythrocytic 1)
- ATP1B3 (ATPase Na+/K+ transporting subunit beta 3)
- CD109 (CD109 molecule)
- PRELID2 (PRELI domain containing 2)
- CALM1 (calmodulin 1)
- NT5C2 (5'-nucleotidase, cytosolic II)
- RPS12 (ribosomal protein S12)
- HSP90AB1 (heat shock protein 90 alpha family class B member 1)
- SH3KBP1 (SH3 domain containing kinase binding protein 1)
- TRIO (trio Rho guanine nucleotide exchange factor)
- TBC1D8 (TBC1 domain family member 8)
- PLEKHA5 (pleckstrin homology domain containing A5)
- CRIM1 (cysteine rich transmembrane BMP regulator 1)
- NCAM1 (neural cell adhesion molecule 1)
- NRG1 (neuregulin 1)
- ZSWIM6 (zinc finger SWIM-type containing 6)
- TOP2A (DNA topoisomerase II alpha)
- ANXA2 (annexin A2)
- BDNF (brain derived neurotrophic factor)
- SLF1 (SMC5/6 complex localization factor 1)
- COL4A6 (collagen type IV alpha 6 chain)
- GBE1 (1,4-alpha-glucan branching enzyme 1)
- DISP1 (dispatched RND transporter family member 1)
- LOC112694756 (uncharaterized LOC112694756)
- ARHGAP29 (Rho GTPase activating protein 29)
- PGK1 (phosphoglycerate kinase 1)
- SMOC1 (SPARC related modular calcium binding 1)
- CTNNAL1 (catenin alpha like 1)
- HNRNPH1 (heterogeneous nuclear ribonucleoprotein H1)
- CTSC (cathepsin C)
- RASSF8 (Ras association domain family member 8)
- SAMD4A (sterile alpha motif domain containing 4A)
- RPLP0 (ribosomal protein lateral stalk subunit P0)
- CXCL8 (C-X-C motif chemokine ligand 8)
- AP1S3 (adaptor related protein complex 1 subunit sigma 3)
- MBD5 (methyl-CpG binding domain protein 5)
- ENO1 (enolase 1)
- IFIT2 (interferon induced protein with tetratricopeptide repeats 2)
- TPI1 (triosephosphate isomerase 1)
- CLTC (clathrin heavy chain)
- PCBP2 (poly(rC) binding protein 2)
- COPA (coat protein complex I subunit alpha)
- HNRNPA1 (heterogeneous nuclear ribonucleoprotein A1)
- MALT1 (MALT1 paracaspase)
- HSPA5 (heat shock protein family A (Hsp70) member 5)
- CTIF (cap binding complex dependent translation initiation factor)
- RPS4X (ribosomal protein S4 X-linked)
- KRT19 (keratin 19)
- HSP90B1 (heat shock protein 90 beta family member 1)
- ADARB2 (adenosine deaminase RNA specific B2 (inactive))
- GPC6 (glypican 6)
- SRGAP1 (SLIT-ROBO Rho GTPase activating protein 1)
- EPHA4 (EPH receptor A4)
- SOX9 (SRY-box transcription factor 9)
- ADARB1 (adenosine deaminase RNA specific B1)
- SLC2A13 (solute carrier family 2 member 13)
- SLC38A2 (solute carrier family 38 member 2)
- PTPN14 (protein tyrosine phosphatase non-receptor type 14)
- PPP1R3C (protein phosphatase 1 regulatory subunit 3C)
- WWTR1 (WW domain containing transcription regulator 1)
- EIF1 (eukaryotic translation initiation factor 1)
- SCFD1 (sec1 family domain containing 1)
- ALCAM (activated leukocyte cell adhesion molecule)
- MARCHF1 (membrane associated ring-CH-type finger 1)
- CTNNA1 (catenin alpha 1)
- MDM2 (MDM2 proto-oncogene)
- ATXN1 (ataxin 1)
- MMAB (metabolism of cobalamin associated B)
- HJURP (Holliday junction recognition protein)
- CUL3 (cullin 3)
- MORF4L2 (mortality factor 4 like 2)
- PLCB4 (phospholipase C beta 4)
- IFIT3 (interferon induced protein with tetratricopeptide repeats 3)
- NRXN3 (neurexin 3)
- CHSY3 (chondroitin sulfate synthase 3)
- NCEH1 (neutral cholesterol ester hydrolase 1)

Decreased expression (100):
CD55, NAMPT, PITPNC1, CYP1B1, FN1, SMYD3, SLC7A2, VIM, ADAMTS6, RPS6, PTMA, PLCB1, AGAP1, CTSL, SLC39A8, TTC28, NALF1, FTH1, RPS23, CDH13, HLA-B, BCAS3, PTPN12, DGKD, GDA,
TMX4, PTGR1, ADGRD1, FTL, NCKAP5, TGFBI, CDH11, IL6, OSMR, IGF1R, ASH1L, RPS27, ERC2, RPL35A, MAP3K20, RPS8, CTNND2, RBMS3, RPL31, RPS29, RPL34, SLC7A11, GAPDH, CUX1, TENM3,
RPS19, RPL36A, RPS11, DHRSX, STEAP1B, HNRNPU, DPP10, PDE3A, LAMB1, P4HA1, ZMYND8, TPT1, TBXT, RPS27A, RPLP2, TFPI2, SOX4, RPL38, RPS13, CNOT2, PCDH15, STC1, IMMP2L, RPS14, MKLN1,
WARS1, FMNL2, CSGALNACT1, SCD, IGFBP3, RPS25, CXXC1, MFF, MTHFD1L, TPM4, MAP7, RPL36, NPEPPS, RPS21, RPLP1, PHLDB2, MCL1, RPL7A, CLIP1, BABAM2, SEMA3D, GPRIN3, KIAA0825, RNF213, SLC25A37
